Organism: Homo sapiens
Source: DSigDB
Evidence: expression signature from Connectivity Map microarrays

Up in MCF7 cells (2):
CYP1A1, CYP1B1

Compound: yohimbine
